Gene list: AA-23-FM46_10uM (part 2 of 2)
Species: Homo sapiens
Database: Harmonizome dataset NIBR DRUG-seq U2OS MoA Box Gene Expression Profiles
Description: Dose=10uM, Dacinostat, HDAC 1/2/3/6/8/10/11;Histone Deacetylase (HDAC) Inhibitors;Apoptosis Inducers;Antimitotic Drugs targeting HDAC9, HDAC6, HDAC5, HDAC7, HDAC8, HDAC11, HDAC10 (Novartis, 6445533)
Link: https://pubchem.ncbi.nlm.nih.gov/compound/6445533
Set type: drug perturbation
Association: gene-drug perturbation associations by differential expression of gene following drug perturbation
Measurement: gene expression by RNA-seq

Decreased expression, continued:
VEGFB, FKBP9, TUSC1, DUSP22, KCNJ3, MSI2, TMED1, PSMA1, PRRC2B, REPIN1, TIMELESS, RFLNB, TM4SF1, RAD23B, IRF2BP2, TSPAN4, TCF25, POTEF, MXRA8, TGFB2, HNRNPA3, TPGS1, MAGED4B, MGAT4B, GPX1,
HNRNPU, CCDC80, PEMT, CKS1B, PHPT1, MINDY4, RABL6, ADAMTS12, WLS, GPC6, RASL10B, NDUFS3, HDGFL3, LRRN1, PKN1, HNRNPH3, CASP4, CHD3, MMP2, HSPD1, SNRPB, RCC1L, CLMB, UBE2E1, SEPTIN9,
ABLIM1, SHMT2, CCDC50, RHNO1, MRAS, ANXA3, MED28, ACAA2, RAB43, C19orf33, CSDC2, PCBP1, SEPTIN8, STAT6, DHRS4, PCLAF, APOLD1, FXYD5, TRIM5, RAD23A, PIGT, CLIC1, FXYD6-FXYD2, TRIM47, NOTCH3,
BCL7C, PHLDB2, MFAP5, MRPS18B, NDUFB2, PSMC5, TCP11L1, CFH, CCT3, SMIM10L1, PMEPA1, MTHFD2, SIPA1L1, MCCC2, RUNX2, IFNGR2, S100A3, ARID1A, LYPD1, SH3BGRL3, MTHFD1, LYRM4, KLHL42, DEDD, U2AF2,
SPRYD4, NFKB1, ZNF467, DDX17, TNRC18, TNIP1, BIN1, PLS3, ALYREF, PDIA6, HOXC11, NDUFC1, CTSL, PAPSS2, BMP1, PLPP4, ENO1, MELK, ASPH, SPG21, DMAC1, LRR1, SELENON, YWHAE, F2R,
WNT5B, EIF2AK2, UNC13D, CENPN, ST6GALNAC5, GPC4, RBMX, CA12, SCCPDH, BMP5, SDC2, CAMK2N1, DCTD, ZNF609, MLLT6, PTRHD1, GSDME, CTDSPL, GPR176, JADE1, KDELR1, RNASE3, CEBPD, AKIP1, HMGN4,
C1orf122, CBX3, CTBP2, RHOBTB1, ANAPC15, PPM1M, WNT6, TSR2, EIF2AK4, FBXO7, UGP2, FAM111A, ACOD1, STRN4, IGFBP5, LBX2, UBE2D3, NHP2, DCTN2, MTHFD2L, NEDD8, CHURC1-FNTB, OCIAD2, TOP2A, XPO1,
TGM2, IPO4, NPRL3, TXN2, PCBP2, C22orf39, ADAM9, SNRNP40, EPB41L3, AOX1, INHBA, FBLIM1, CDC42EP1, PON2, MAGEA8, MYL9, SAMD4A, KCTD14, BOD1, COPZ2, ZNF219, HIRIP3, PTPN18, MAPK1IP1L, PTGES2,
STARD8, CHCHD1, GSTO2, ASXL1, JPT2, QKI, RHBDD3, ERBB2, RAI14, SLC5A6, BMP4, RNPEP, EEF1A2, C1orf216, TGFBI, TRIR, CTPS1, FLRT2, FLOT1, ACKR3, NFIB, MICOS10, FAM171A1, FLOT2, WDR13,
PCIF1, CDC42, TPM2, BAIAP2L1, LAMTOR1, CERS2, PTGFRN, TRIM58, NUP62, YBX1, MRPL11, JPH3, STEAP3, SDK1, NFYC, SLC39A1, NT5DC2, PSMB8, PLK2, ERG28, USP13, CXCL14, CCNI, PDAP1, PFKL,
CTDSP1, PHETA2, UBE2R2, PRAME, TAX1BP3, FPGS, CDK6, DPEP3, NADK, TMA7, ALPL, PARVB, MAPKAP1, POLR1B, SMCO4, NOP10, TRPV4, SHC1, TTC31, PKN2, OIP5, TYW3, MAGEA3, MRFAP1, TAF9,
LCTL, FAM120A, RIPOR2, NTAN1, VPS28, DPH5, UBAP2L, SLC2A4RG, VBP1, HSPBP1, MGST1, CTSZ, MAGEA4, LASP1, PDCD2, SH2D5, FKBP10, GP6, CMBL, DCBLD1, FKBP4, TUBGCP3, DCBLD2, FOSL2, MAP4,
ATP5MC1, FAM219B, TP53I11, PDPN, THOC6, PNMA6A, YAP1, RBM10, RACGAP1, AKT3, XRCC5, GTF2IRD1, GLI2, CMPK1, MCM7, STRA6, ABCC3, CISD3, MLST8, DYSF, CTXN1, CUEDC2, ZFP36L1, RHOC, SUPT16H,
SSU72, ADAM19, NINJ1, ANP32A, SLC12A7, RUNX1, HTATIP2, BCL2L1, GSTM4, HOXB7, SSC4D, PLAU, PDCD5, AIFM2, ALDH16A1, RBPMS2, CRMP1, ARF3, NRG1, RPS6KA4, HACD1, MDFI, TIMM17B, CBX5, DNPEP,
TP53, CDC42BPA, INPP4B, TIA1, FUS, DENR, ARHGEF17, CRTC3, LIMS1, EDARADD, RAB27A, RNF5, MUC1, CAPRIN1, PGRMC2, FYCO1, MYO1E, MRC2, EWSR1, SRP72, TLN1, VDAC1, PPP1R13L, RBFOX2, EIPR1,
MGME1, PRAF2, PHF23, RBM14-RBM4, PSPH, CIAO2A, DIS3L, ATP5MF, CCNY, STK25, STAU2, GAREM2, HMX2, PSMD7, SRSF3, CTDSP2, MYH9, RHOA, FOXF2, NCSTN, ORAI2, TPM4, SFPQ, FZD2, KIFC3,
STMP1, CHD1L, AP2B1, NCK2, MEX3A, HOXA10, SUV39H1, OGFRL1, FMC1-LUC7L2, SOAT2, ESPL1, TLCD3A, CUL1, UQCRFS1, MFF, MRPS34, MGAT5B, PDLIM7, PTOV1, MN1, PPT1, ALPK2, BCAR1, PPP4R3A, NSD1,
HNRNPF, CALD1, NSUN4, WFDC3, UBE2L3, HRCT1, LAMTOR4, GAS6, IPO5, SYNJ2BP-COX16, APH1A, TCF7L1, PLEKHO1, CEBPG, WEE1, SMARCD1, POGK, CCNB1, SYT17, TSKU, LMAN2, CUX1, ANAPC13, GAR1, NEK7,
LIMS2, FTL, HDAC8, COX20, FLII, SDF4, ZFHX3, CFLAR, DPY30, CLNS1A, TEAD2, SF3A3, SMYD2, MCMBP, AGTRAP, HNRNPM, S100A6, SF3B3, CTF1, ZFPL1, DDR1, HNRNPA0, SEPTIN11, P3H4, GLYCTK,
MATR3, TGM1, GTF3A, DUT, IDS, SMAD3, AHNAK2, HSD17B11, ZNF395, MED16, SLC29A1, POLE4, PHF10, ARFGAP2, AHSA1, ANO6, REEP3, APBB1, SMOX, CAPZA1, CLPP, NTM, MTLN, KCNH8, HNRNPR,
CENPO, COPZ1, DNAJB12, IMPDH1, MAGEC1, TOR1A, SERF1A, LMNB2, CENPF, RBMS1, PDGFC, ISCU, TCF12, MCM6, NUDT8, NDUFS6, S100A4, LOX, SYCP2, ZNF32, QSER1, ZWINT, RSPO4, FGF1, STAB1,
PRR7, TMEM106B, WSB2, URI1, MAP3K7CL, HTR1D, RXYLT1, ARPC4-TTLL3, KRT10, KRT33B, DAAM2, USP24, LZTS2, B4GALNT1, HEBP2, SYNCRIP, NONO, OLFML3, ABHD14A-ACY1, ZXDB, PAICS, EIF5AL1, KIRREL1, ITGA3, LINC02762,
DPYSL3, ST20-MTHFS, RPL22L1, CZIB, PDXK, HOXB3, EPDR1, UQCR10, RBMS3, PBK, DNAJC8, LAPTM4B, NR3C1, MYDGF, MRPL9, TMEM45A, CD70, TRIM56, METTL9, LDHB, MYCBP2, CHMP4C, SMYD5, ATL3, RAP2B,
MDFIC, SCHIP1, KRT18, C6orf136, TMEM223, ARHGEF1, ARL8A, DMAC2, MEX3C, RAB33B, UBE2J1, WDFY3, SCMH1, TMBIM1, TMEM126A, AEBP1, AK5, FTSJ1, LEPROT, ENSA, DMTN, HUWE1, ADD1, UBE2Q2, PXDN,
CYBRD1, CSK, PSMA4, PSMG2, EMC1, NUAK1, GPATCH4, GPR39, VPS4A, MVB12B, PHF5A, GNG4, CDKN1B, PDIA3, TBC1D22A, NEDD4, SENP1, EMB, LETMD1, ATRAID, PRMT6, CTNNAL1, MAP2K5, ARL2, ADORA2B,
YWHAZ, CAPZB, REXO2, LRIG3, PCBD2, SLC7A8, SELENOF, MCFD2, MRPL14, IL2RB, TSPAN31, NOL3, LSMEM2, IPO7, COPS6, RAD51D, UBE2M, PSORS1C1, CRABP2, PLEKHG3, MICAL2, IL7R, DTX3, CDCA3, IRF2BPL,
TRO, PTGES3, SLC43A3, FOXN3, CHST3, DYNLRB1, EEF1A1, SFMBT1, SNRPG, PSMD8, GOPC, ARPC5, DLG5, MED22, CDK14, TAF9B, ASPSCR1, TMPO, MUC12, ADCY8, NR2F2, GXYLT2, DTX3L, RAMP2, MRPL48,
ANTXR1, HOXC6, TMCO4, CARD10, DDX6, GNG12, RAPGEF1, CTBP1, RUSC1, POMZP3, SLC25A3, TSPAN17, GSTK1, ZBTB47, GPSM3, PIEZO1, URM1, SVIP, ZNF280D, TZMP1, AVEN, CACNB3, TMCC1, ECI1, ZNF662,
AIMP1, TMED10, PARP14, TMX2, CENPA, NUTF2, SSH2, BOK, HEXA, SARS2, VAMP5, CIRBP, ZNF827, MUS81, SH3BGRL, RCOR3, PIGW, SPATA20, PRMT2, SLC6A9, HENMT1, KLHL5, ZKSCAN2, MAD2L1, ELOVL6,
FOXS1, PARP12, VGLL4, NDUFA9, DXO, CDKAL1, SRSF9, DENND5B, TAFA5, NME6, PRDM11, SHCBP1, NAT14, APOL1, CPA5, ELAVL1, KNSTRN, WWC2, NUDT13, TMED4, MGLL, TMEM37, NACC2, DPF2, SEMA4C,
GRINA, PRPF40B, DCHS1, HPS4, ETF1, RTL8B, NDUFAB1, ARPC2, CISD2, TREX1, ADAR, TCEAL4, OGFOD3, TRAF3IP2, NREP, RRP36, STARD3NL, C5orf46, TGIF1, PCGF2, APBB2, CKAP5, SET, SAMD1, HR,
FANCG, ALDH9A1, CCT6A, TMEM238, NOL4L, DNMT1, TLK2, PAIP1, TENM2, MED12, DNAJC5, NDUFS2, MRM1, NSMAF, ATPAF1, SYTL3, VRK2, ANKRD2, KIF5B, MRPL33, PPRC1, CARM1, PPIE, BTN3A3, IAH1,
GMFB, DECR1, PLPP3, NIPSNAP2, CDC123, DDOST, HP1BP3, RBM8A, SEM1, TRIAP1, KRT7, AGO2, PARD3, TXNRD3, AKAP8, CCT4, PIAS3, KHDRBS1, PBDC1, E2F7, CENPV, CCDC167, SNRPA, LRRC37B, USP40,
SSH1, HOXA7, MAP1B, PTPN2, CCNA2, ABHD4, TGFBRAP1, ZBED11, SLTM, BCL11A, UCP2, IDH3B, CYFIP1, DYNLL1, ANAPC7, ECH1, SLC7A1, ETV6, PTMS, TOMM34, YJU2, ARID1B, IQCB1, TRIO, RAB2A,
SH3KBP1, KTN1, DDIT4, SERBP1, MCC, ATXN10, NADK2, HOXC9, ROBO3, ZNF185, BIRC7, MRPL15, TMPRSS4, SP140L, SENP6, ANLN, LSM3, GALNT14, PSAT1, LRP10, NOG, CHD6, DPY19L1, ALDH18A1, FUOM,
GABPB1, RBM39, BNC2, ANXA4, WNT10A, MRPL12, TMED9, DESI2, MCAM, SNX7, PNPO, CPSF4, MRPS21, LYRM1, CIZ1, PRNP, CCNG1, NRM, TRIM8, ARHGAP5, TMEM18, CDH2, FKBP3, TRIP13, CCL3L1,
PUF60, EPB41L2, SND1, CCT7, BBX, SLC22A5, WWC1, MYL6, SRSF7, USP3, ANKRD52, DHRS11, ENTPD6, TOR2A, JADE2, DCPS, ZMYM3, FMNL1, CLOCK, VPS54, PIANP, EBPL, DHRS4L2, ZNF503, HSPB2,
PARD6G, ZBED3, CTCF, TMEM250, PITX1, BCL3, PPIF, PGAM5, FBXO11, RPP25L, LTBP3, CCDC97, LRRC42, DOCK2, LGALS3BP, ZNF358, CUTA, EXOSC8, CDK16, PARP2, ZBED5, ZHX2, COL8A1, PROSER2, MZT1,
ZNF404, ILDR2, MYC, COL4A1, SMG5, COMTD1, CNRIP1, CBX1, SRP9, NAE1, GUF1, DCTN6, UBASH3B, SACK1H, TBC1D9B, TMEM200C, SPCS2, QTRT1, CSTF2, GJB3, PARL, PCOLCE, SUMF2, NRBP1, ZDHHC4,
BEX2, SLC7A11, SKA2, AKR1B1, SP100, PPIL1, RIPOR1, YES1, CCDC14, SLC35A4, PGM5, GART, FGF21, MRPL49, FADD, SLC35E2B, SPINDOC, RPL7L1, USP12, IQSEC2, NXT1, CSNK1D, EGFLAM, SLC25A26, C1QTNF6,
PHB2, TRIM28, MRPS11, RCC1, B4GALNT4, DYRK2, WTAP, NT5C3B, ZNF16, TMEM147, ARL4A, ANXA6, MAGEA1, SEMA6B, MMP23B, C11orf68, ITPR3, WDR1, PHGDH, RAI1, AKT2, EIF4B, CAPN1, ST13, MRPL19,
DUSP16, TRPC4AP, PIGC, EIF2D, TFE3, LYPLA1, CSTB, FAAP24, EIF5, TOE1, TTF2, ANP32E, FECH, PLCD3, LAGE3, EGLN2, CERCAM, PLXNB2, EXOC5, IMMP2L, MOB1A, ORMDL1, ACTR3, WBP11, PVR,
PSMD14, DDX60L, TNNC1, BLOC1S1, OXCT1, OTUB1, BMPR2, INTS9, SYNC, MAF, DPEP2, ZFP91, PKP4, SETD7, SHISA9, RABL3, PKN3, SSNA1, PSMG4, SRSF4, ARHGAP23, PRICKLE2, DLGAP5, TLNRD1, RWDD2B,
RAD21, NOL12, PLK1, LRRC57, SERTAD4, FAM114A1, MOB3B, NUP85, TBC1D1, IGF1R, CST3, SUCLG2, CNPPD1, NIPSNAP3A, MANEAL, NUDT19, CLIP4, HINT3, DHX35, EMP1, CDCA4, TOR1AIP1, MRPL3, OSGEP, ABCB7,
AHNAK, DDX3X, OSTC, ARID5B, ERBIN, NLRX1, CKLF, RARG, PKIG, PTPN14, SOS2, PRPF19, NECAB2, MRPS15, ARMC6, NPM3, RRAS2, WTIP, MIEN1, ADGRA3, MYD88, UBFD1, SRSF1, PLAGL1, FEN1,
BLACAT1, PRR22, CXXC5, GSTO1, SYNGR1, UBE2K, ACTR2, WIPF1, ALCAM, SNX12, COIL, POLDIP3, HMGB3, STT3A, FUBP1, C11orf58, GYG1, GLI3, VPS36, LSM10, EXOSC6, KIAA0232, SLC33A2, CDC25B, DELE1,
FAAP20, HPS6, SH3GLB1, IKBKE, B4GALT1, FBLN1, COPRS, MPHOSPH6, NACA, DRC8, CLCF1, ALG14, ITSN1, SYNGR3, SPATS2, TBC1D5, PNKP, STK11IP, NFIX, PRPF8, PRC1, MSRA, RGS19, KIF20A, S100PBP,
CREBZF, RNF187, KAT5, CKAP2, SVBP, HNRNPA1, NSG1, RAB8A, AJUBA, LZTS3, TSPAN6, TMUB1, CLN6, LSP1, PLXNB1, ZFHX4, GALNT15, DAXX, FN1, PLPP2, AEN, RFTN1, GNAI1, DERL1, SGCE,
KXD1, NMU, PDE7A, DGUOK, MTG1, ZPR1, TARBP2, RAB7B, SUSD1, PEX2, SLC35F2, EHD2, C1orf21, SPAG7, CUL7, VAPA, RPS23, CCL26, KRT15, TMEM94, NIBAN2, THOC7, TBCD, RABIF, UNKL,
NACC1, NCAPH2, PKP3, TMEM258, PDGFA, LOXL2, IKBIP, KCMF1, RIN2, BTBD1, SSH3, MRPL23, SYTL2, MESD, SEMA3B, YME1L1, ADORA1, UBE2Q1, WDR33, R3HDM1, LPP, ITGAV, AGAP3, CHPT1, MTA2,
STARD13, IPO9, SYCE1L, LSM1, ADCY7, SNRPE, GPR161, COA6, FNDC3B, CHCHD2, PITPNM2, CASK, PA2G4, RHOQ, DAND5, SMARCC2, GPR137, SOS1, VPS52, RBM15B, CASP2, ITGBL1, TMA16, TMEM101, ZDHHC2,
ZFP64, SOX9, RAB22A, BRD3, TCF7L2, CYB5A, TRABD2B, HACD3, ATF6, CTIF, GPNMB, YARS2, ATRX, SMIM19, UNG, MB21D2, ADH5, AP1G2, ELFN2, CCDC137, EIF4G1, LIMCH1, FZD6, IL27RA, NUDT15,
COPS3, CASP6, ARSI, KMT2B, SEC14L2, PTPRG, KIF4A, CENPH, UBE2N, ZNF248, ZC3H15, CPSF6, ABCF2, KLHL13, SMAP1, MAB21L4, GATD1, NME1-NME2, SAV1, MYBBP1A, LY6K, CEP250, TMEM222, RAP2A, GLOD4,
PGAM4, POLA2, ARL6IP5, ORAI3, FAM47E-STBD1, EIF2S2, INPP5D, NRP1, RRM1, FXN, SHOC1, ZNF518B, MSRB3, TBL1XR1, CCDC12, ARPIN-AP3S2, LMO1, RPL39L, C12orf75, DCAF8, C8orf82, KIRREL3, SSR2, SPPL3, CDCA7,
TMEM254, VPS51, SHLD2, COPS4, POLR3G, ARFGAP3, BUB3, FAM168B, SAFB, LETM2, RFFL, CPSF2, CMSS1, GPN1, CDA, ERC1, PAPSS1, TRIM26, GLO1, FBXO2, PDS5B, ARHGAP31, EIF3D, TTC39A, FBXW4,
TLR4, TNPO1, NIPBL, NINJ2, FAIM, LIMD1, ZNF787, ANKRD44, RNF135, EID1, BCCIP, SNX6, KPNA3, FIZ1, PPCS, PPP1CA, PPT2, USP21, LRRN2, MSRB2, WDR82, CPNE1, RPAP1, MED10, FCMR,
C8orf58, GPR87, TNIP2, SRC, MRPS14, PSTPIP2, CNBP, SMAD1, SLC4A2, VSIG10, FAXC, ELFN1, NEIL2, PRTFDC1, SPRED1, TOR4A, PRDX3, CASKIN1, RNF115, YLPM1, DENND5A, WWC3, XRN2, GUCY1A2, MAP3K12,
MED24, HIPK3, RNF144A, PTAR1, CAPN15, RETREG2, VCP, LY6E, ADGRB2, RNF166, METAP2, RNF220, ABCC4, BUB1B, PLCE1, IL31RA, C9orf40, ATP5F1E, RBM23, RBBP8, TCAIM, PPP1CB, UBTD2, GALE, WNK1,
PRRC2A, ZBTB20, BCLAF1, BDH2, MRGBP, SOAT1, SCD5, DNAJA1, TRIB3, TSPAN5, ZSCAN9, ARPP19, TCOF1, CNTNAP1, MRRF, PLOD3, SAE1, USP25, C15orf40, HIVEP2, ZC3H7A, TWF2, TMEM97, FOXP1, KAT7,
METTL8, BDH1, LANCL2, TWIST2, TGFBR2, ARMCX2, INTS14, UNK, GNPDA1, TLCD5, ACVR2B, HEBP1, BORA, MKI67, GRIN2C, SLC25A13, LRP12, HEG1, RBM12, F12, PSMD11, POU2F1, ATIC, QTGAL, PTBP1,
TRA2A, TXNRD1, MAGEA6, SYPL1, SMDT1, RNF217, KCNK6, STAC, PLAC9, MRPS24, GLIPR2, G6PC3, DEPDC1, PPP2R2A, EMX2, ARGLU1, SS18, ECHDC1, VEZT, ANGEL2, NDC1, BEND7, GFER, TMEM126B, BCL11B,
TMEM11, RARRES2, SFXN3, UQCC3, TRAM1, DARS2, FBXL19, MIB1, DTD1, SDHC, TMEM268, ENC1, FURIN, WDFY1, SESN1, PPP5C, PHLDA1, NUDCD2, GNB4, PSMD5, TMEM68, C19orf12, DNAJC15, RTF2, LEMD2,
PPP4R2, KCNK1, NIP7, AMOTL2, NUDT11, SSUH2, NT5DC3, UBXN6, L3MBTL2, IPO11, TBC1D22B, SHLD1, PHF20, PTPN9, METTL4, CEBPZOS, STRADB, AP5S1, MDM2, HOXB5, KCNIP3, SMPDL3B, ZNF446, LHFPL2, CSNK1G3,
RNASEH2B, LSM6, ASCC3, GID8, SLC39A10, NUDT2, SEL1L3, RXRA, PKD1L2, LHFPL6, F2RL2, CHEK1, TNNI3, TUB, TMEM9, TMEM214, FRMD5, TTC23, PXYLP1, PYDC1, JRK, GATAD1, CEP57, SIVA1, CACYBP,
DNAJC19, ZNF652, DNAJC4, PFKM, GBE1, SLC61A1, CS, ACADM, PDCL, HUNK, CDK1, RSF1, IMMT, GTF2A2, CYTL1, SRPRA, DDX39B, PTK2, NDUFS4, DCTN4, RBBP4, SALL2, TADA3, MKKS, CYREN,
PATZ1, TMEM271, NANOS3, PRIMPOL, TTYH3, SLC25A24, PTPN3, RFC3, SLC3A2, COL12A1, NRIP1, RPS6KA3, TP53INP2, ALOX5AP, FGF5, SLC9D1, MTMR6, DUS3L, DDX1, EDA2R, ALOX5, SMIM44, NNT, SNRPN, HMGA2,
APOBEC3B, TTC7B, ZNF469, SPTB, DUS2, CNN2, ITCH, SCG5, CFL2, APBA2, INTS10, RASGRF1, DCHS2, ENAH, FAM13B, TRIM38, ZFYVE19, ZNRF2, TRNAU1AP, ARAF, SLC7A7, RPRD2, TMEM62, ZC3H11A, TAF11,
TIAL1, FKBP1A, PRKCI, ESYT1, MRPL18, SNRNP27, LPCAT4, MRTFB, BMPR1B, GOSR1, SEC14L3, PPP1R11, RXRB, SAMD12, ELF4, MRPL24, EFEMP1, MATN2, UXT, BPTF, ZNF738, CFAP58, BORCS7, ZNF33B
